# Regulators of HLA presentation in C57BL/6 mouse pancreas cells expressing full-length ovalbumin

Organism: Mus musculus
Source: BioGRID ORCS
Library: Mouse Tumor Suppressor Gene (TSG) targeted library (Elledge, 2021) (CRISPRn, knockout, Cas9)
Format: Pool, phenotype screen
Genes scored: 472
Analysis: MaGeCK
Hit criterion: Score.3 (FDR) < 0.1
Study: Martin TD (2021), PMID 34529489

Hit genes are enriched in a population showing reduced  HLA presentation upon KO

Hits (40):
- Irf2bp2 (interferon regulatory factor 2 binding protein 2): MaGeCK Score 4.14e-10
- Men1 (multiple endocrine neoplasia 1): MaGeCK Score 5.28e-10
- Cdkn2a (cyclin dependent kinase inhibitor 2A): MaGeCK Score 3.11e-09
- Trip12 (thyroid hormone receptor interactor 12): MaGeCK Score 6.89e-09
- Larp1 (La ribonucleoprotein 1, translational regulator): MaGeCK Score 1.46e-08
- Arid2 (AT-rich interaction domain 2): MaGeCK Score 4.19e-08
- Cnot3 (CCR4-NOT transcription complex, subunit 3): MaGeCK Score 4.44e-08
- Ep300 (E1A binding protein p300): MaGeCK Score 7.55e-08
- Crebbp (CREB binding protein): MaGeCK Score 3e-07
- Traf3 (TNF receptor-associated factor 3): MaGeCK Score 3.96e-07
- Smad4 (SMAD family member 4): MaGeCK Score 3.97e-07
- Nf2 (neurofibromin 2): MaGeCK Score 4.45e-07
- Smarca4 (SWI/SNF related, matrix associated, actin dependent regulator of chromatin, subfamily a, member 4): MaGeCK Score 1.1e-06
- Smarcb1 (SWI/SNF related BAF chromatin remodeling complex subunit B1): MaGeCK Score 1.82e-06
- Gigyf2 (GRB10 interacting GYF protein 2): MaGeCK Score 2.31e-06
- Kmt2c (lysine (K)-specific methyltransferase 2C): MaGeCK Score 2.58e-06
- Thrap3 (thyroid hormone receptor associated protein 3): MaGeCK Score 3e-06
- Stk11 (serine/threonine kinase 11): MaGeCK Score 1.15e-05
- Stag2 (STAG2 cohesin complex component): MaGeCK Score 1.41e-05
- Pbrm1 (polybromo 1): MaGeCK Score 3.07e-05
- Tgfbr2 (transforming growth factor, beta receptor II): MaGeCK Score 3.87e-05
- Larp7 (La ribonucleoprotein 7, transcriptional regulator): MaGeCK Score 9.5e-05
- Map4k3 (mitogen-activated protein kinase kinase kinase kinase 3): MaGeCK Score 9.88e-05
- Suz12 (SUZ12 polycomb repressive complex 2 subunit): MaGeCK Score 0.0001
- Gnptab (N-acetylglucosamine-1-phosphate transferase, alpha and beta subunits): MaGeCK Score 0.000144
- Sec63 (SEC63 homolog, protein translocation regulator): MaGeCK Score 0.000181
- Cdkn1b (cyclin dependent kinase inhibitor 1B): MaGeCK Score 0.00021
- Bcorl1 (BCL6 co-repressor-like 1): MaGeCK Score 0.000223
- Cic (capicua transcriptional repressor): MaGeCK Score 0.000286
- Notch2 (notch 2): MaGeCK Score 0.000315
- Wt1 (WT1 transcription factor): MaGeCK Score 0.000317
- Smad2 (SMAD family member 2): MaGeCK Score 0.000363
- Pten (phosphatase and tensin homolog): MaGeCK Score 0.00039
- Col4a2 (collagen, type IV, alpha 2): MaGeCK Score 0.000463
- Mbd6 (methyl-CpG binding domain protein 6): MaGeCK Score 0.00047
- Tmem131 (transmembrane protein 131): MaGeCK Score 0.000612
- Kirrel1 (kirre like nephrin family adhesion molecule 1): MaGeCK Score 0.00108
- Usp28 (ubiquitin specific peptidase 28): MaGeCK Score 0.00117
- Atrx (ATRX, chromatin remodeler): MaGeCK Score 0.00119
- Zc3h18 (zinc finger CCCH-type containing 18): MaGeCK Score 0.00151

Cells: C57BL/6 mouse pancreas cells expressing full-length ovalbumin (Pancreatic Cell Line)
Setup: Timecourse, 16 Hours
Phenotype: protein/peptide accumulation
